# BRD-K37043259_-666_MCF7_6.0_h_10.0_um

Organism: Homo sapiens
Source: Harmonizome dataset LINCS L1000 CMAP Signatures of Differentially Expressed Genes for Small Molecules
Set type: small molecule perturbation
Association: gene-small molecule associations by differential expression of gene following small molecule perturbation
Measurement: gene expression by L1000 assay

Increased expression (109):
- 1060P11.3
- ABCG2 (ATP binding cassette subfamily G member 2 (JR blood group))
- ANXA2 (annexin A2)
- ANXA6 (annexin A6)
- ARG2 (arginase 2)
- ARHGEF2 (Rho/Rac guanine nucleotide exchange factor 2)
- ARNT2 (aryl hydrocarbon receptor nuclear translocator 2)
- AZGP1 (alpha-2-glycoprotein 1, zinc-binding)
- BTG3 (BTG anti-proliferation factor 3)
- CAST (calpastatin)
- CCND2 (cyclin D2)
- CD9 (CD9 molecule)
- CDKN1A (cyclin dependent kinase inhibitor 1A)
- CEACAM6 (CEA cell adhesion molecule 6)
- CEP15 (centrosomal protein 15)
- CFB (complement factor B)
- CHAC1 (ChaC glutathione specific gamma-glutamylcyclotransferase 1)
- CPE (carboxypeptidase E)
- CRABP2 (cellular retinoic acid binding protein 2)
- CXADR (CXADR cell adhesion molecule)
- DCN (decorin)
- DDIT4 (DNA damage inducible transcript 4)
- DHRS3 (dehydrogenase/reductase 3)
- DNAJC12 (DnaJ heat shock protein family (Hsp40) member C12)
- DPYSL3 (dihydropyrimidinase like 3)
- EDNRB (endothelin receptor type B)
- EIF5A (eukaryotic translation initiation factor 5A)
- FAIM (Fas apoptotic inhibitory molecule)
- FCGBP (Fc gamma binding protein)
- FGFR2 (fibroblast growth factor receptor 2)
- FHL1 (four and a half LIM domains 1)
- FXYD5 (FXYD domain containing ion transport regulator 5)
- GDF15 (growth differentiation factor 15)
- GJA1 (gap junction protein alpha 1)
- GLRX (glutaredoxin)
- GSDME (gasdermin E)
- HMOX1 (heme oxygenase 1)
- HOXB2 (homeobox B2)
- HSD17B11 (hydroxysteroid 17-beta dehydrogenase 11)
- HSD17B6 (hydroxysteroid 17-beta dehydrogenase 6)
- IER3 (immediate early response 3)
- ITGB7 (integrin subunit beta 7)
- KRT18 (keratin 18)
- KRT19 (keratin 19)
- KRT23 (keratin 23)
- LGALS1 (galectin 1)
- LIMCH1 (LIM and calponin homology domains 1)
- LMO3 (LIM domain only 3)
- LTB (lymphotoxin beta)
- LXN (latexin)
- MAN1A1 (mannosidase alpha class 1A member 1)
- MBNL2 (muscleblind like splicing regulator 2)
- MCAM (melanoma cell adhesion molecule)
- MEIS2 (Meis homeobox 2)
- MKNK1 (MAPK interacting serine/threonine kinase 1)
- MLLT11 (MLLT11 transcription factor 7 cofactor)
- MMD (monocyte to macrophage differentiation associated)
- MMP7 (matrix metallopeptidase 7)
- MSN (moesin)
- MT1M (metallothionein 1M)
- NEBL (nebulette)
- NELL2 (neural EGFL like 2)
- NPTX2 (neuronal pentraxin 2)
- NT5E (5'-nucleotidase ecto)
- NTS (neurotensin)
- OLFM4 (olfactomedin 4)
- OSBPL10 (oxysterol binding protein like 10)
- PAPSS2 (3'-phosphoadenosine 5'-phosphosulfate synthase 2)
- PCLO (piccolo presynaptic cytomatrix protein)
- PCSK1 (proprotein convertase subtilisin/kexin type 1)
- PDE4B (phosphodiesterase 4B)
- PLA2G4A (phospholipase A2 group IVA)
- PLIN2 (perilipin 2)
- PLS1 (plastin 1)
- PRAME (PRAME nuclear receptor transcriptional regulator)
- PRR15L (proline rich 15 like)
- QPCT (glutaminyl-peptide cyclotransferase)
- RAB29 (RAB29, member RAS oncogene family)
- RASGRP2 (RAS guanyl releasing protein 2)
- RFX5 (regulatory factor X5)
- RGCC (regulator of cell cycle)
- RND3 (Rho family GTPase 3)
- RNF128 (ring finger protein 128)
- ROBO1 (roundabout guidance receptor 1)
- RTN2 (reticulon 2)
- SCG2 (secretogranin II)
- SCGB1D2 (secretoglobin family 1D member 2)
- SCGB2A1 (secretoglobin family 2A member 1)
- SCGB2A2 (secretoglobin family 2A member 2)
- SERPINA3 (serpin family A member 3)
- STEAP1 (STEAP family member 1)
- STON1 (stonin 1)
- SV2A (synaptic vesicle glycoprotein 2A)
- SYNM (synemin)
- SYT1 (synaptotagmin 1)
- TAC1 (tachykinin precursor 1)
- TFPI2 (tissue factor pathway inhibitor 2)
- THBS2 (thrombospondin 2)
- TM4SF1 (transmembrane 4 L six family member 1)
- TNFAIP3 (TNF alpha induced protein 3)
- TPD52 (tumor protein D52)
- TPM2 (tropomyosin 2)
- TRIM2 (tripartite motif containing 2)
- UBE2L6 (ubiquitin conjugating enzyme E2 L6)
- UCP2 (uncoupling protein 2)
- VIM (vimentin)
- WIF1 (Wnt inhibitory factor 1)
- WWTR1 (WW domain containing transcription regulator 1)
- XIST (X inactive specific transcript)

Decreased expression (29):
PLXNA1, MARCKS, RRS1, PLEC, GRWD1, PAICS, ADO, IL1R2, TBX2, MAFB, CXCL13, AK4, COL6A1, IGL, PDGFA, EFNB2, NUP98, IGKV4-1, BLCAP, IL1RN, CXCL12, PPIF, RXRA, RESF1, KAZN,
CDA, TNPO1, CST3, LSM7
